Gene set: CPC014 PC3 24H-p0030-10.0
Species: Homo sapiens
Database: Enrichr library LINCS L1000 Chem Pert
Set type: genes differentially expressed after treatment with a drug or compound
Resource: https://clue.io/

Up-regulated or higher (72):
- ABHD6 (abhydrolase domain containing 6, acylglycerol lipase)
- ADD3 (adducin 3)
- ADH5 (alcohol dehydrogenase 5 (class III), chi polypeptide)
- ANGEL2 (angel homolog 2)
- AOX1 (aldehyde oxidase 1)
- APOE (apolipoprotein E)
- ASRGL1 (asparaginase and isoaspartyl peptidase 1)
- ATP8B2 (ATPase phospholipid transporting 8B2)
- AVEN (apoptosis and caspase activation inhibitor)
- BRD3OS (BRD3 opposite strand)
- CASP10 (caspase 10)
- CCNA2 (cyclin A2)
- CDC14A (cell division cycle 14A)
- CENPC (centromere protein C)
- CNOT3 (CCR4-NOT transcription complex subunit 3)
- CYP2W1 (cytochrome P450 family 2 subfamily W member 1)
- DCAF10 (DDB1 and CUL4 associated factor 10)
- EID1 (EP300 interacting inhibitor of differentiation 1)
- EML3 (EMAP like 3)
- ENTREP3 (endosomal transmembrane epsin interactor 3)
- GRID2 (glutamate ionotropic receptor delta type subunit 2)
- GRIK1 (glutamate ionotropic receptor kainate type subunit 1)
- HSPG2 (heparan sulfate proteoglycan 2)
- IDUA (alpha-L-iduronidase)
- IFI44L (interferon induced protein 44 like)
- IFNGR1 (interferon gamma receptor 1)
- IFT74 (intraflagellar transport 74)
- IGHM (immunoglobulin heavy constant mu)
- IGLV6-57 (immunoglobulin lambda variable 6-57)
- IQCH (IQ motif containing H)
- ITPR1 (inositol 1,4,5-trisphosphate receptor type 1)
- KIF15 (kinesin family member 15)
- LEPR (leptin receptor)
- LINC00472 (long independently transcribed non-coding RNA 472)
- MAPRE3 (microtubule associated protein RP/EB family member 3)
- MARS1 (methionyl-tRNA synthetase 1)
- MCM3 (minichromosome maintenance complex component 3)
- NFATC4 (nuclear factor of activated T cells 4)
- NFIB (nuclear factor I B)
- NPAS2 (neuronal PAS domain protein 2)
- NPC1 (NPC intracellular cholesterol transporter 1)
- NPM1 (nucleophosmin 1)
- NPRL3 (NPR3 like, GATOR1 complex subunit)
- NR4A1 (nuclear receptor subfamily 4 group A member 1)
- NREP (neuronal regeneration related protein)
- NRIP3 (nuclear receptor interacting protein 3)
- NUCB1 (nucleobindin 1)
- P2RY2 (purinergic receptor P2Y2)
- PDE4DIP (phosphodiesterase 4D interacting protein)
- PHC1 (polyhomeotic homolog 1)
- PLSCR2 (phospholipid scramblase 2)
- POP4 (POP4 ribonuclease P/MRP subunit)
- PPIA (peptidylprolyl isomerase A)
- PPP1CA (protein phosphatase 1 catalytic subunit alpha)
- PRG4 (proteoglycan 4)
- PRX (periaxin)
- PTGDR (prostaglandin D2 receptor)
- PUS7L (pseudouridine synthase 7 like)
- PYCR3 (pyrroline-5-carboxylate reductase 3)
- RAE1 (ribonucleic acid export 1)
- RASA1 (RAS p21 protein activator 1)
- RTN3 (reticulon 3)
- SLC29A1 (solute carrier family 29 member 1 (Augustine blood group))
- SNCA (synuclein alpha)
- SOS2 (SOS Ras/Rho guanine nucleotide exchange factor 2)
- SPDL1 (spindle apparatus coiled-coil protein 1)
- SYNRG (synergin gamma)
- TAF6 (TATA-box binding protein associated factor 6)
- TAPBPL (TAP binding protein like)
- TOR1AIP1 (torsin 1A interacting protein 1)
- WFDC8 (WAP four-disulfide core domain 8)
- YRDC (yrdC N6-threonylcarbamoyltransferase domain containing)

Down-regulated or lower (63):
- ACAT1 (acetyl-CoA acetyltransferase 1)
- ADSS2 (adenylosuccinate synthase 2)
- AIMP2 (aminoacyl tRNA synthetase complex interacting multifunctional protein 2)
- ALOX12B (arachidonate 12-lipoxygenase, 12R type)
- AP1M2 (adaptor related protein complex 1 subunit mu 2)
- APC2 (APC regulator of Wnt signaling pathway 2)
- APOL5 (apolipoprotein L5)
- ARID1A (AT-rich interaction domain 1A)
- ARPC2 (actin related protein 2/3 complex subunit 2)
- ATP6V1D (ATPase H+ transporting V1 subunit D)
- BBS4 (Bardet-Biedl syndrome 4)
- BTC (betacellulin)
- CCL19 (C-C motif chemokine ligand 19)
- CCT3 (chaperonin containing TCP1 subunit 3)
- CD86 (CD86 molecule)
- CDC40 (cell division cycle 40)
- CDK19 (cyclin dependent kinase 19)
- CDK2 (cyclin dependent kinase 2)
- CDK5RAP3 (CDK5 regulatory subunit associated protein 3)
- CFLAR (CASP8 and FADD like apoptosis regulator)
- CHRNA3 (cholinergic receptor nicotinic alpha 3 subunit)
- CIB2 (calcium and integrin binding family member 2)
- CLDN7 (claudin 7)
- CPNE6 (copine 6)
- DDR1 (discoidin domain receptor tyrosine kinase 1)
- DNASE1L1 (deoxyribonuclease 1 like 1)
- DSG2 (desmoglein 2)
- DUSP3 (dual specificity phosphatase 3)
- E2F4 (E2F transcription factor 4)
- EED (embryonic ectoderm development)
- EIF4EBP1 (eukaryotic translation initiation factor 4E binding protein 1)
- EPS8L2 (EPS8 signaling adaptor L2)
- ESRRA (estrogen related receptor alpha)
- ESS2 (ess-2 spliceosome associated protein)
- FOLH1 (folate hydrolase 1)
- GABRG2 (gamma-aminobutyric acid type A receptor subunit gamma2)
- GABRR2 (gamma-aminobutyric acid type A receptor subunit rho2)
- GFI1B (growth factor independent 1B transcriptional repressor)
- GMIP (GEM interacting protein)
- GOLGA7 (golgin A7)
- GRN (granulin precursor)
- HDGFL3 (HDGF like 3)
- HEBP1 (heme binding protein 1)
- HEMK1 (HemK methyltransferase 1, mitochondrial release factors N(5)-glutamine)
- HIKESHI (heat shock protein nuclear import factor hikeshi)
- HLA-B (major histocompatibility complex, class I, B)
- HLF (HLF transcription factor, PAR bZIP family member)
- HLTF (helicase like transcription factor)
- HMGCS1 (3-hydroxy-3-methylglutaryl-CoA synthase 1)
- HNRNPH2 (heterogeneous nuclear ribonucleoprotein H2)
- KAZN (kazrin, periplakin interacting protein)
- KDM5A (lysine demethylase 5A)
- KIAA0753 (KIAA0753)
- LYRM1 (LYR motif containing 1)
- NFE2L2 (NFE2 like bZIP transcription factor 2)
- NOC2L (NOC2 like nucleolar associated transcriptional repressor)
- OXCT1 (3-oxoacid CoA-transferase 1)
- RUVBL1 (RuvB like AAA ATPase 1)
- SH3BP5 (SH3 domain binding protein 5)
- SPAG7 (sperm associated antigen 7)
- TPD52L2 (TPD52 like 2)
- TRIM2 (tripartite motif containing 2)
- ZNF451 (zinc finger protein 451)
